# 3hr butylated hydroxyanisole

Organism: Rattus norvegicus
Source: Enrichr library TG GATES 2020
Set type: genes differentially expressed in rat or human cells and tissues after a compound
Resource: https://toxico.nibiohn.go.jp/english/

Genes (350):
Acaca, Acsm3, Acsm5, Acyp1, Afg2a, Akr1b15, Akr1c3l1, Akr7a3, Amacr, Angptl4, Apex1, Apol9a, Arhgap6, Arhgef37, Arrdc3, Asf1a, Asns, Asrgl1, Tat, Baz1a, Bcl2l11, Bhlhe40, Bmf, Brix1, C11h21orf91,
C1h19orf48, Ccdc86, Ccnd1, Cd37, Cdc25a, Cdc50b, Cdca7, Cdkn1a, Cdyl, Cebpb, Cebpz, Cep76, Cgrrf1, Chd1, Chlsn, Ciapin1, Cinp, Cish, Cks1b, Cldn14, Clec4m, Cmip, Coq10b, Cpt1a, Creg1,
Crem, CRXOS, Cry1, Ctps1, Cxcl11, Cxcl12, Cyfip2, Cyp8b1, Dact2, Dcun1d2, Ddx21, Ddx31, Dimt1, Dusp1, E2f5, Eef1e1, Eif1a, Eif2b3, Emc6, Epb41, Ercc6, Eri2, Esr1, Eva1a, Fam111a,
Fdft1, Fgf1, Flvcr2, Fmo2, Fsd1l, Fyb1, Fzd4, G0s2, Gar1, Gas5, Gas6, Gata4, Gch1, Gck, Gclc, Gclm, Gemin4, Gja4, Glyctk, Gne, Gnl3, Got1, Gpam, Gpat4, Gpatch4,
Gpsm2, Gstp1, Gtf2h1, Gtf3c4, Gtpbp4, Gucd1, Gucy1b2, Hacl1, Hamp, Hdc, Hdhd3, Helz2, Hes1, Hhex, Hmgcs1, Hnf4a, Hsd17b2, Hsd17b7, Hspb8, Htatip2, Idi1, Ier5, Ifgga2l1, Ifitm3, Ifrd1,
Igfals, Igfbp1, IGHM, Igtp, Il15, Il33, Imp3, Inhba, Inhbe, Inpp5b, IRGM1, Irgm2, Irs3, Isg20, Kctd20, Kctd5, Khnyn, Klf15, Klhl21, Kti12, Kxd1, L2hgdh, Ldlr, LOC100361067, LOC100912002,
LOC102547700, LOC102552369, LOC102554026, LOC102555400, Lpin1, Lysmd2, Mafg, Mak16, Map7d1, Mat2a, Mcrip2, Mdm2, Me1, Mfsd2a, Mid1ip1, Mpdz, Mphosph10, Mrm3, Mrpl47, Msmo1, Mthfr, Mvd, Myc, Myorg, Nacc2,
Nampt, Nav2, Ndufaf4, Nectin2, Cdk8, Nedd9, Nfe2l2, Nfkbia, Nfkbiz, Nhsl2, Nifk, Nim1k, Nip7, Nle1, Noa1, Noc4l, Noct, Nol8, Nolc1, Nop56, Nop58, Nopchap1, Nos1ap, Nr0b2, Nr1i3,
Ntmt1, Nudt4, Nufip1, Nup153, Nup54, Onecut2, Omd, Osgin1, Otud4, Otud6b, P2ry2, Pak1ip1, Parp16, Pcdh18, Pcsk9, Pde4b, Pdk4, Pdp2, Pgam5, Pgpep1, Pgrmc2, Phgdh, Pik3r1, Plcxd2, Plin2,
Plxna2, Polr1b, Polr1e, Polr1f, Polr1g, Poteml2, Pou6f1, Ppan, Ppat, Ppcs, Ppfibp2, Pprc1, Pptc7, Prcd, Prdm10, Prmt3, Psat1, Pus7l, Pwp2, Rabep1, Rad17, Rapgef4, Rarb, Rbm34, Rchy1,
Rgs3, Rhobtb1, Rif1, Riok1, Riok2, Rmp24, Rnf138, Rnf141, Rnmt, Rora, Rpf2, Rreb1, Rrp12, Rrs1, Rtp3, Sds, Sesn2, Shq1, Simc1, Sirpa, Slc16a6, Slc19a2, Slc20a1, Slc25a33, Slc2a1,
Slc34a2, Slc35e3, Slc38a2, Slc6a9, Slc7a1, Smn1, Smpd3, Snx10, Sqle, Srd5a1, Srfbp1, Srsf4, Srxn1, Stx2, Syncrip, Taf1d, Taf4b, Tbl1xr1, Tcf7l1, Tfap4, Tgfa, Tgfb1, Tgif1, Thoc5, Thrsp,
Thumpd1, Timcc, Timm8a1, Timm9, Tm2d3, Tmcc1, Tmcc3, Tmem135, Tmem252, Tnfrsf12a, Tnrc6a, Tob2, Trib3, Trim14, Trmt10c, Trmt6, Trmt61a, Tsc22d1, Tsku, Tsr1, Ttpal, Txnrd1, Usp2, Usp36, Utp15,
Utp25, Utp3, Utp4, Wdr12, Wdr3, Wdr43, Wdr75, Wwc3, Xiap, Xk, Zbtb1, Zbtb35, Zcchc24, Zeb2, Zfand2a, Zfand5, Zfp189, Zfp354a, Zfp568, Zfp618, Zfp622, Zfp639, Zfp764l1, ZNF436, Znhit6
